Organism: Homo sapiens
Source: Enrichr library LINCS L1000 Chem Pert
Set type: genes differentially expressed after treatment with a drug or compound
Resource: https://clue.io/

Up-regulated or higher (73):
- CCDC40 (coiled-coil domain 40 molecular ruler complex subunit)
- PRNP (prion protein (Kanno blood group))
- ATXN10 (ataxin 10)
- KDM6A (lysine demethylase 6A)
- PSMB5 (proteasome 20S subunit beta 5)
- CLDN7 (claudin 7)
- SLC5A6 (solute carrier family 5 member 6)
- PARD3 (par-3 family cell polarity regulator)
- ATP2C1 (ATPase secretory pathway Ca2+ transporting 1)
- H2BC21 (H2B clustered histone 21)
- PDE4DIP (phosphodiesterase 4D interacting protein)
- CERS4 (ceramide synthase 4)
- TCP11L1 (t-complex 11 like 1)
- NOS3 (nitric oxide synthase 3)
- DKK3 (dickkopf Wnt signaling pathway inhibitor 3)
- CD81 (CD81 molecule)
- CEP72 (centrosomal protein 72)
- HNF4A (hepatocyte nuclear factor 4 alpha)
- PRAMEF11 (PRAME family member 11)
- SLC29A1 (solute carrier family 29 member 1 (Augustine blood group))
- ANKRD26 (ankyrin repeat domain 26)
- ATP2B3 (ATPase plasma membrane Ca2+ transporting 3)
- ANKRD12 (ankyrin repeat domain 12)
- AKAP9 (A-kinase anchoring protein 9)
- ELK1 (ETS transcription factor ELK1)
- CCDC6 (coiled-coil domain containing 6)
- DLEC1 (DLEC1 cilia and flagella associated protein)
- HUNK (hormonally up-regulated Neu-associated kinase)
- MLLT11 (MLLT11 transcription factor 7 cofactor)
- BIRC2 (baculoviral IAP repeat containing 2)
- LSM14A (LSM14A mRNA processing body assembly factor)
- NUDT7 (nudix hydrolase 7)
- IDS (iduronate 2-sulfatase)
- MLN (motilin)
- DCAF11 (DDB1 and CUL4 associated factor 11)
- TRPM3 (transient receptor potential cation channel subfamily M member 3)
- HSPG2 (heparan sulfate proteoglycan 2)
- GPATCH1 (G-patch domain containing 1)
- ANKRA2 (ankyrin repeat family A member 2)
- AP3S2 (adaptor related protein complex 3 subunit sigma 2)
- ATP5F1D (ATP synthase F1 subunit delta)
- TNFRSF9 (TNF receptor superfamily member 9)
- EMG1 (EMG1 N1-specific pseudouridine methyltransferase)
- ATXN2L (ataxin 2 like)
- NOX1 (NADPH oxidase 1)
- BCKDK (branched chain keto acid dehydrogenase kinase)
- IQCH (IQ motif containing H)
- ADH5 (alcohol dehydrogenase 5 (class III), chi polypeptide)
- COLGALT2 (collagen beta(1-O)galactosyltransferase 2)
- XK (X-linked Kx blood group antigen, Kell and VPS13A binding protein)
- ARHGEF3 (Rho guanine nucleotide exchange factor 3)
- ARHGAP35 (Rho GTPase activating protein 35)
- CLN8 (CLN8 transmembrane ER and ERGIC protein)
- ALG8 (ALG8 alpha-1,3-glucosyltransferase)
- ATF5 (activating transcription factor 5)
- ATP2B2 (ATPase plasma membrane Ca2+ transporting 2)
- BCL10 (BCL10 immune signaling adaptor)
- NPHP4 (nephrocystin 4)
- CHCHD7 (coiled-coil-helix-coiled-coil-helix domain containing 7)
- RINT1 (RAD50 interactor 1)
- ARG2 (arginase 2)
- ZNF512B (zinc finger protein 512B)
- POGLUT2 (protein O-glucosyltransferase 2)
- ALOX5AP (arachidonate 5-lipoxygenase activating protein)
- IGFALS (insulin like growth factor binding protein acid labile subunit)
- ITPR1 (inositol 1,4,5-trisphosphate receptor type 1)
- TBC1D1 (TBC1 domain family member 1)
- ABI2 (abl interactor 2)
- CCDC106 (coiled-coil domain containing 106)
- HUS1 (HUS1 checkpoint clamp component)
- GNA15 (G protein subunit alpha 15)
- DPT (dermatopontin)
- PLSCR2 (phospholipid scramblase 2)

Down-regulated or lower (43):
ABCB6 ABCE1 ABHD2 ACBD3 ACYP2 AIMP2 APEH AQP9 ARHGAP25 ARID3B ASGR1 ASPN ATP5MG ATP6V0E1 ATP9B ATXN7L1 BBIP1 C6orf62 CALM1 CDKN1C CREBBP CXCR3 DDR1 DKC1 DPY19L2P2
DUSP4 FKBP4 GAS2 HADHB MROH9 MYO1F NIPSNAP1 NMT1 PLSCR1 PTK2B PUM2 RAI14 RB1 SESN1 TMEM97 TUBB6 USP14 UTP25

Gene list: CPC008 A549 6H-ncgc00167097-01-10.0
